Organism: Homo sapiens
Source: Enrichr library MCF7 Perturbations from GEO
Set type: genes differentially expressed in MCF7 cells after a perturbation
Resource: http://www.ncbi.nlm.nih.gov/geo/

Up-regulated or higher (227):
ABAT, ABCB6, ABCD1, ACP2, ACSL1, ADAR, ARL6, AS3MT, ASNS, B2M, B4GALT1, BTN3A1, CA12, CACNA1D, CAP2, CCL5, CD274, CD68, CELSR2, CEMIP2, CMIP, CMTR1, CNEP1R1, COMMD10, COPS7A,
COQ3, CPVL, CROT, CYP4F11, DACT3, DCPS, DDAH1, DDX41, DDX60, DDX60L, DET1, DNAJB9, DPY19L1, DSTYK, DTX3L, DYNLL2, E2F6, ENO2, F2RL1, FABP6, FAM106C, FAM3C, FCN2, FDFT1, FLJ41327,
FLNB, FUCA1, GALNS, GBP3, GFOD3P, GLDC, GLS2, GPR75, GRAPL, GREB1, GRINA, GTPBP2, H19, HAX1, HBEGF, HERC5, HERC6, HES4, HLA-A, HLA-B, HLA-C, HLA-G, HLA-H, HLA-J, HSF2BP,
HSPA13, HYPK, IFI44, IFI44L, IFI6, IFIT1, IFIT2, IFIT3, IFIT5, IFITM1, IFITM2, IFITM3, IGLJ3, IMPA1, ISG20, JAK2, JPT1, KBTBD8, KIAA1217, KIF3A, KIR2DL1, KIR3DS1, KRABD5, KRT13, KRT72,
KRTAP5-5, LAMP3, LCN2, LINC00328, LMCD1, LMLN, LOC100131581, LOC344967, LRP12, LRP8, LYPLA2P2, LYRM2, MBOAT1, MED12L, MIA, MICAL2, MINDY1, MIR138-2, MPI, MREG, MRPL24, MT1F, MT1L, MT2A, MUC12,
MX2, MXD1, MYBL1, MYG1, NADSYN1, NMI, NQO2, NUAK2, OAS1, OAS2, OAS3, OLFM1, OPHN1, OR7E5P, P4HA2, PAF1, PAIP2B, PARP12, PARP14, PCP4L1, PDE6D, PDZD2, PDZK1, PER2, PKIB,
PLAAT4, PLEKHB2, PLLP, PLSCR1, PMAIP1, PNPT1, PODXL, PPM1K, PPP2CB, PRLR, PRRX2, PSAT1, PSMB9, PSME2, RAB8B, RBMS2, RDH11, RET, REXO1L1P, REXO1L2P, RIGI, RNF19B, RNF213, RSAD2, SAMD9,
SCML2, SDF2, SEPT5-GP1BB, SEPTIN3, SGK3, SLC10A5, SLC16A6, SLC22A5, SLFN5, SNAPC1, SNORA80B, SNORD14E, SNORD1C, SP100, SP110, SPATS2L, ST8SIA6, STAT1, STAT2, SUMO1P1, SWI5, TDRD7, TLDC2, TLR3, TMEM170A,
TMEM208, TMEM87A, TPD52L1, TRIM5, TTC39B, TYW1B, UBE2L6, ULBP1, UNK, USP17L2, USP17L6P, USP17L9P, USP18, USP41P, VAT1, VLDLR, VLDLR-AS1, VPS37A, WARS1, XAF1, YRDC, ZFYVE26, ZNF107, ZNF185, ZNF487,
ZNF595, ZNF791

Down-regulated or lower (373):
EXT1, CCDC170, CDK8, SIDT2, LOC100129572, SLC16A4, HES1, NRP1, OSR2, TWSG1, FLRT3, TBC1D8, TPGS2, CTDSP2, ZNF623, CDKN3, CDS1, ASPM, PKP2, EPHA3, H2AC8, CDK6, LYPLA1, FSTL5, CNST,
RAB5A, SNAPIN, ABCA12, CCDC6, ZNF704, PRR11, CCNB1, EEIG2, EFNA5, NDUFB1, CCNG2, H2AC21, NAALADL2, SLC7A5, RABIF, SYNGR2, TIMP3, KLF4, UBALD1, ZNF711, SNORA55, SLC35G1, SERTAD2, SGCE, NCAM2,
STK17A, PAPSS2, SMPD4, H2AC4, NDUFB5, CCDC68, CCNB2, TNIK, INPP5A, SERF2, CCDC83, GPALPP1, MET, DOCK8, LCP1, CHMP3, CDC50B, STK38L, PMP22, TGFBI, XPO4, H2BC7, FRK, HMCN1, H2BC8,
MPZL2, EIF4EBP1, RMDN3, ATP2A2, CDCA7L, GATA3, CDYL, TGOLN2, TIMP2, ATXN7L3B, XPR1, COBLL1, MIS18BP1, AHR, REL, M6PR, DLEU2, STK17B, SLC25A44, PPP1R1C, CLDN1, TIMP1, KCNJ3, TM4SF18, TRAM2,
KITLG, CRYBG3, ALCAM, ZNF616, ATP11B, MBNL3, IRF2, EEF1A2, METRNL, GRB14, ACADM, GTF2E1, HACD1, AP2S1, CDR1, NFIA, ADGRA3, ACVR2A, CYP1A1, GOLIM4, VANGL1, ARHGAP1, GRN, PACS1, RNF5,
IKZF3, PUS7L, MYO1B, LOC654342, TSLIG1, GLO1, ALG3, H2AC6, PDLIM5, PCDH10, AKT2, NDC80, CMTM4, CCNT1, FLII, GK, SOS2, RRM2B, KLHL13, LXN, PIP4K2C, BCAS3, AMIGO2, DKK1, SH3BGRL,
SLC46A3, KLHDC2, ZNF804A, SNORD61, KIRREL3, SLC25A39, LRRTM4, SLC12A2, MTRR, HASPIN, SLC3A2, PPP1R9A, CBLB, DHX8, NHLRC3, RTL8C, BMP5, NONO, SNORD15A, MEF2A, ID2, PRKAA1, GULP1, UBE2G2, ZNF706,
DSG2, ZNF865, ZBTB10, CRTC3, CENPF, CITED2, SLC35C1, SLC5A3, PPP1R3C, ITGB8, MBNL2, AKTIP, SZRD1, UBN1, MARK2, FIBP, PCDHB14, NVL, PCOTH, GIT1, BCL7A, CITED4, ADD3, CACNB2, EHF,
G6PC3, H2BC21, NFKB1, SYNPO2, GPNMB, HEBP1, IPO13, DCPH1, F8A1, LITAF, TMX2, SMDT1, TUFM, SYDE2, KLHL24, LRIG3, MEGF9, ARHGDIB, DEGS1, URB2, TDG, GHR, ADAMTS9, GPX8, CKS2,
MID2, SRM, ALDH1B1, IRS1, GIN1, H2AC11, ZFAND3, EPHA4, H1-5, CCNE2, SCIN, DEPDC1B, ARPP19, CENPC, TP53I3, FGD6, ZNF385A, KIF11, OR2B6, RAP2A, KIF18A, KLHL5, PLEKHA3, PPP2R5C, MRPL18,
PRRC2B, KLHL41, FAM171B, DRAM1, RAB23, GNG12, ZBTB2, EDN1, UBE2N, SLCO4C1, ARF3, SHISA5, ZNF302, IGFBP5, RTL8A, TGFB2, SNORD116-15, FERMT2, ARID5B, NDUFA3, CPNE4, PHLDA1, DHCR24, RAB32, HPS3,
POLE3, H3C8, SYTL2, MIER1, PGAP6, DVL3, SEMA3E, ACTA2, SLITRK6, TOP2B, NPNT, TANC1, POF1B, SNORA38, HNRNPUL1, GCNT1, SPR, HIPK1, ARHGAP35, KIF1C, SPATA17, BCAP31, ATP1B1, LIN7C, SREBF2,
ALDH7A1, H6PD, TRAK2, WBP1, PATZ1, GPRC5A, HMGN3, ERBB4, RAB18, TEX261, H3C2, MSL3B, STEAP4, ZYX, ERI1, TNFRSF11B, SLC30A6, LIN7A, C9orf78, FBXO5, SLC44A1, MAP4K5, MMP16, ITPRID2, SELENOW,
CSTA, S100A10, ARRB1, BTG1, AK3, NACC1, CGA, CENPA, MAP3K21, RTL8B, MFSD1, AGR2, AGK, STAMBPL1, PTGR3, POLR3D, TCF7L2, SDCBP, PCDH19, ACO2, ADGRG1, MAPK1, H2BC12, ACSL3, ACY1,
MAOA, FOXM1, OTULINL, MANSC1, ISOC1, PLCB1, APOBEC3B, SYT1, SCD, CNIH4, ERCC6L, EIF2D, PSMF1, AKAP1, C11orf24, DUSP4, LOC728323, ID3, LRFN5, WDHD1, ANKRD28, TICRR, TMEM14EP

Gene list: miR-671-5p overexpression GSE62411 mcf7:219
Study: GSE62411
